ZNF282
Homo sapiens, CM4AI KOLF21J CRISPRi Gene Perturbation Atlas, Harmonizome

Up-regulated genes (221):
OR56A5, SEZ6L, KLHL15, FCER2, PRSS38, LTF, CACNA2D1, HBE1, TYROBP, GJC2, TEX13B, GARIN2, TTLL9, CLCA2, OR8H1, F2RL2, PGAM4, RBM38, GNG12, CCL20, PLA2G2A, PRC1, CD300LF, SOS2, KCNJ9,
PLIN4, CXADR, CCDC87, PRSS36, GDPD3, ZCRB1, GNRH1, TGM2, CLEC12A, SEMA7A, C2CD4A, SPINT4, RFPL3, FLT3LG, NANOS2, GDNF, LCN9, CATIP, ZNF705D, ALLC, MPO, SLC35E2B, ROPN1L, GUCY1A1, FRS3,
ZNF79, CD80, KCNV1, DUXB, NFATC2IP, NR0B1, DMRT1, OR4D9, OR56A4, KRT13, AQP8, PLOD3, ITK, ZNF132, GRXCR2, NMU, AQP10, ATOH8, ADAP1, GREM1, MS4A7, CNTF, ADGRA1, S100B, CREB3L4,
TLDC2, SOWAHA, ANKFN1, CACNG4, CCIN, RBBP8NL, PFKFB1, CEACAM20, GPR61, TMEM160, AKNA, KRT15, EPPIN, RACGAP1, PCDHGA10, TUBA3E, FAM90A12, CATSPERD, KCNE1, TSPAN15, NOG, WNT9B, PAX3, TYRP1, BACC1,
L3MBTL3, NANOS3, PHOSPHO1, GLRA3, NEDD8, ZSCAN5B, DRD5, IL40, OLAH, ZCCHC17, PJA1, IRX4, LVRN, SLC25A12, MFAP4, USP11, ITPRID2, HPR, SLA2, INMT, DHX40, KRTAP13-4, CFAP298, CFAP184, PHF6,
AFG3L2, PLPP4, B3GNT6, DNAJC10, LRRC25, MAMDC4, STAB1, PRR20G, TENT5D, MC5R, GLTP, TMPRSS5, SLFN14, DSG4, XPNPEP2, UTS2R, ZNF786, SERPINA10, TOR1A, CCDC42, SLC35A5, GPR20, H1-6, ISM2, NAAA,
RAN, AVPR1A, ENOSF1, GSKIP, CACNA1I, LRRC72, GRM6, SOSTDC1, LGALS4, GPR75, LHFPL7, TDRD6, IL17REL, TRIB3, IL17B, CEACAM8, GRIN1, TAMALIN, PLEKHG4, VSTM1, SRGN, PFDN6, YAP1, RTL10, CHRNA1,
RBP4, UBASH3A, PPP1R14C, MS4A10, KCNJ4, PARK7, ZNF835, UNC45B, AZGP1, COA5, CIB1, BPIFC, ZWINT, ACTC1, TMC5, SF3B1, PTGS1, SLC30A4, RAG1, TAS2R31, FAM180A, B4GALNT2, UEVLD, LMOD2, POU4F1,
MXRA8, BTNL3, TEKT2, RPL15, HNF1A, GPR62, TUT1, DLL4, THSD1, GOLGA8T, LMAN1L, ZNF622, PGBD4, SLC28A1, MMP20, RPL13, PCDHA2, CXCR6, PCDHA3, TP63, ALOX5AP
